BRD-K93788137_PF-431396_HA1E_24_h_1.11_um
Homo sapiens, Harmonizome dataset LINCS L1000 CMAP Signatures of Differentially Expressed Genes for Small Molecules

Set type: small molecule perturbation
Association: gene-small molecule associations by differential expression of gene following small molecule perturbation
Measurement: gene expression by L1000 assay

Increased expression (52):
- FXYD3 (FXYD domain containing ion transport regulator 3)
- MME (membrane metalloendopeptidase)
- NR4A3 (nuclear receptor subfamily 4 group A member 3)
- BANK1 (B cell scaffold protein with ankyrin repeats 1)
- SRGN (serglycin)
- PPP3CA (protein phosphatase 3 catalytic subunit alpha)
- TRIM2 (tripartite motif containing 2)
- RUNX3 (RUNX family transcription factor 3)
- PLCB1 (phospholipase C beta 1)
- ROBO1 (roundabout guidance receptor 1)
- ZFP36L2 (ZFP36 like 2 zinc finger CCCH-type)
- EHD3 (EH domain containing 3)
- PIEZO2 (piezo type mechanosensitive ion channel component 2)
- PDK4 (pyruvate dehydrogenase kinase 4)
- VDAC1 (voltage dependent anion channel 1)
- H2BC12 (H2B clustered histone 12)
- ATP6V1D (ATPase H+ transporting V1 subunit D)
- BLNK (B cell linker)
- AMIGO2 (adhesion molecule with Ig like domain 2)
- SH3BGRL (SH3 domain binding glutamate rich protein like)
- H2AC6 (H2A clustered histone 6)
- JUP (junction plakoglobin)
- HOXB7 (homeobox B7)
- CD9 (CD9 molecule)
- IGL (immunoglobulin lambda locus)
- H1-2 (H1.2 linker histone, cluster member)
- GJA1 (gap junction protein alpha 1)
- PERP (p53 apoptosis effector related to PMP22)
- APOD (apolipoprotein D)
- 1060P11.3
- FABP4 (fatty acid binding protein 4)
- GSN (gelsolin)
- C6orf62 (chromosome 6 open reading frame 62)
- TSPAN7 (tetraspanin 7)
- GREM1 (gremlin 1, DAN family BMP antagonist)
- FOXO4 (forkhead box O4)
- NT5DC2 (5'-nucleotidase domain containing 2)
- APOLD1 (apolipoprotein L domain containing 1)
- GHR (growth hormone receptor)
- CYP11B2 (cytochrome P450 family 11 subfamily B member 2)
- H2BC12L (H2B clustered histone 12 like)
- AKR1C3 (aldo-keto reductase family 1 member C3)
- CDH17 (cadherin 17)
- TNS3 (tensin 3)
- CFTR (CF transmembrane conductance regulator)
- ETS2 (ETS proto-oncogene 2, transcription factor)
- MUC1 (mucin 1, cell surface associated)
- TCF4 (transcription factor 4)
- H2BC8 (H2B clustered histone 8)
- EIF5A (eukaryotic translation initiation factor 5A)
- PAPSS2 (3'-phosphoadenosine 5'-phosphosulfate synthase 2)
- JAG1 (jagged canonical Notch ligand 1)

Decreased expression (31):
- AGT (angiotensinogen)
- ALOX5AP (arachidonate 5-lipoxygenase activating protein)
- ASRGL1 (asparaginase and isoaspartyl peptidase 1)
- CALD1 (caldesmon 1)
- CD14 (CD14 molecule)
- CD69 (CD69 molecule)
- CLEC2B (C-type lectin domain family 2 member B)
- CPVL (carboxypeptidase vitellogenic like)
- DKK1 (dickkopf Wnt signaling pathway inhibitor 1)
- EIF3M (eukaryotic translation initiation factor 3 subunit M)
- FNBP1 (formin binding protein 1)
- GTPBP8 (GTP binding protein 8)
- IPO7 (importin 7)
- KIF20A (kinesin family member 20A)
- LAPTM4B (lysosomal protein transmembrane 4 beta)
- MAOB (monoamine oxidase B)
- NES (nestin)
- NFIB (nuclear factor I B)
- NIBAN1 (niban apoptosis regulator 1)
- PHLDA1 (pleckstrin homology like domain family A member 1)
- PLK2 (polo like kinase 2)
- POLR2L (RNA polymerase II, I and III subunit L)
- RAB4A (RAB4A, member RAS oncogene family)
- RBP1 (retinol binding protein 1)
- SLC2A5 (solute carrier family 2 member 5)
- SNRPE (small nuclear ribonucleoprotein polypeptide E)
- SPINK2 (serine peptidase inhibitor Kazal type 2)
- SRP72 (signal recognition particle 72)
- TUBB2A (tubulin beta 2A class IIa)
- VCAN (versican)
- ZIC1 (Zic family zinc finger 1)
